PLK1.PLK2.PLK3 CPC006 VCAP 6H:BRD-K64890080-001-03-9:10
Homo sapiens, KEA3, L1000FWD kinase drug targets library

Content: genes that change under drugs that target the kinase (L1000)

Genes (442):
HLA-DQA1, PDGFRL, GLUL, ABCA8, DPP4, H2BC12, TOB2, SNRPB, IDI1, H4C8, PTN, PYROXD1, ABCC1, CENPU, PNP, MLEC, CA2, PLEKHO1, SRPRB, S100A9, STAB1, SULF1, PTX3, SERPINB6, SIK1,
EIF5A, MARCKSL1, FERMT2, CHD4, ERBB2, IFITM3, IGKV1-5, GATA6, ACSM3, STEAP1, DPYD, MARCHF3, PI3, KDM5D, SLC4A4, FMOD, WFDC2, TRIM16, TSPAN13, EGR3, COLEC12, CDKN2AIP, RBM47, H2AC8, CBFA2T3,
PPP1R1A, FBLN1, SLC44A4, CALD1, PTTG1IP, LPIN1, CITED2, SELENOP, EYA2, TUBB2A, CD9, USP11, TIMM13, FLOT1, POSTN, H2AC6, STON1, FCGBP, MAPRE2, SREBF1, TNFAIP6, FZD5, PRKCD, VAMP1, TLE2,
GUSBP11, IGF2BP3, NR4A3, RAB31, GEM, GOLGA8A, SPINK2, APOL3, IGFBP6, PPP2R5A, KRT13, DAAM1, SNAP29, ADM, MX2, RGS1, DAPK1, ACOX2, LDHB, PTCH1, SYBU, TLCD3A, HEXIM1, TICAM1, MUC4,
LIPG, PBX3, CCDC92, COCH, CHL1, OGA, TGIF1, DCTD, CKS2, H2BC12L, SLC35D1, CYP1A1, UCHL1, FHL1, MPZL2, FOLH1, JARID2, TM7SF2, ATP2A3, NFAT5, KEAP1, NPC1, MAP1B, AQP3, BTG3,
H2BC10, GREM1, CYBA, SPIN1, LYRM4, ENTREP3, PSCA, BATF3, AKR1B10, FN1, CXCL13, CADM1, SLC16A5, PSMB8, BASP1, H2AC25, TIAM1, GADD45B, ST3GAL5, VAMP3, RYBP, ALDH1A2, PLBD1, CYP3A5, MAN2A1,
TKTL1, CCNA2, NKX2-1, CCDC85B, MYO1B, CAV1, SPINK5, EIF5, FLNA, TCN1, EGFL6, TUBA1A, PLEKHF2, JAK1, LOX, RHOBTB1, MFAP2, CTR9, PAMR1, PRDM2, SLC1A3, MRPL3, CCNE2, CEMIP2, IGHM,
ALDH3A1, ITPRID2, SLC12A8, YARS1, IDH3B, LAMP2, SOX4, HIC2, H2BC4, RAP1GAP, INHBB, SERINC5, ISG15, EIF4A3, PTGIS, POLR2A, SCD, ZW10, RGS2, PIK3R3, MAPKAPK2, SQSTM1, CA12, AKR7A2, ENC1,
CALM1, JCHAIN, FKBP10, CCL2, SGCE, G3BP1, EDNRB, ID4, FBXO21, TST, LSR, STC1, FOXN3, GALC, EIF1AY, RGS13, TUBB4A, LAGE3, NNAT, SDC2, ACO1, LY6D, GATA2, CKB, DSC3,
CLIC3, CYBRD1, MAGEB2, DAB2, NOTCH1, CTSL, H3C10, PDP1, EBP, SLC11A2, CLGN, GALNT3, RHOB, HMOX1, A2M, HSPA6, GCLM, DHCR7, CXADR, ZNF586, PTMA, ABCC4, PTHLH, ABCA1, UCP2,
ENPP1, CARHSP1, GFOD3P, DUSP10, LPAR1, IGLL3P, ANXA3, H2BC7, AMIGO2, LGALS3BP, MECOM, SLC7A7, SFTPB, ITGA6, LIMCH1, CREB1, ARMCX1, BLMH, TSPO, PIK3R1, NOSIP, PRKCZ, KPNA2, RAB29, TIPARP,
NDN, IGFBP3, CASP3, SLC7A11, CSTA, TUBB6, GBP2, ITGBL1, OSBPL8, RCN1, SIRT1, OSBPL10, PPT1, AKAP13, ARL6IP1, DNAJC6, RRM2, PXDN, NFIL3, IGFBP2, GSTZ1, ROBO1, TRIB3, MFAP5, CD24,
OLFM1, CEACAM1, MEIS2, IGHA1, MYLK, EZR, FAM13A, MBOAT2, ZNF91, CCND1, IFITM1, UGCG, IFI16, HSPA1A, EFS, IQGAP1, S100A12, PLAC8, NIBAN1, IDH2, SERPINI1, ACOT7, RHOBTB3, CDKN1C, TCERG1,
VEGFA, NFATC3, RCOR1, JUN, ETS2, CDH2, ARMCX2, SFTPA2, GNAI2, GPD1L, IGL, PHLDA1, IFRD2, GLG1, ASS1, MMP10, KLF10, CHGB, PTGDS, DCN, TSPAN8, PSPH, ALDOC, SLC2A6, H2AX,
H2BC9, STXBP6, L1CAM, SHANK2, CXCL8, SNUPN, WDR47, RBFOX2, USP3, AKT3, NOX1, NR4A2, RAPGEF2, FASTKD5, KRT23, DNASE1L3, ANK3, KRT15, KRT19, PDPK1, PRKAR2B, TFPI2, MAP2K5, TXNRD1, SPDEF,
NUSAP1, GNL3, IER2, TAX1BP3, DUSP14, KIF20A, TUBB4B, ZFP36L1, H2AC14, FOXO3, INSIG1, CLC, NXN, CAMK2N1, LHX2, SYNE3, RFX5, EMP3, PI4KA, ATP1B1, CBR3, TPST2, INPP4B, SON, LGR5,
PKP2, H2BC6, SPEN, DDX3Y, CTDSPL2, H2BC8, TIMM9, LOXL1, PLK2, COL8A2, SLC1A1, KRT7, LSS, HSPA2, ASMTL, INPP5A, H2BC21, MYO10, PIK3C2B, PRNP, PDXK, CCND3, DEGS1, GSTM3, VCAN,
H1-2, CELSR2, PDLIM2, MRPS35, SPTAN1, GAD1, HOPX, TUBB3, EFNB2, ZNF589, CAV2, PHLDA2, MAFF, KDM3A, SORBS3, H2BC5, HEPH
